# BRD-K70792160_Akt inhibitor X_A673_6.0_h_24.0_um

Organism: Homo sapiens
Source: Harmonizome dataset LINCS L1000 CMAP Signatures of Differentially Expressed Genes for Small Molecules
Set type: small molecule perturbation
Association: gene-small molecule associations by differential expression of gene following small molecule perturbation
Measurement: gene expression by L1000 assay

Increased expression (56):
RALGDS, MSMO1, SRC, TFAP2B, GLUL, STX1A, RNF167, LTF, CLCN3, CLCA2, S100A7, DAPK1, ITM2B, TXNIP, GATA3, LGR5, FABP7, EGFR, KRT6B, SCD, YWHAE, KRT6A, KRT17, CXCL10, SLC1A3,
MCOLN1, SQLE, APOD, EEF2, SPRR1A, FDFT1, SERPINB2, INSIG1, NRN1, S100A2, KRT14, S100A8, TNFSF10, SPRR1B, CRYM, HMGCS1, CALML5, CCL8, MTSS1, SERPINB13, ACTB, GSTA4, MMP7, MAP7, EIF5A,
S100A9, SPTBN1, CLIC4, STAP2, GADD45A, 1060P11.3

Decreased expression (56):
- PCP4 (Purkinje cell protein 4)
- CCNE2 (cyclin E2)
- PLK1 (polo like kinase 1)
- ID3 (inhibitor of DNA binding 3)
- PDE10A (phosphodiesterase 10A)
- ISG15 (ISG15 ubiquitin like modifier)
- SGCE (sarcoglycan epsilon)
- FABP1 (fatty acid binding protein 1)
- ZNF586 (zinc finger protein 586)
- NGRN (neugrin, neurite outgrowth associated)
- MT1X (metallothionein 1X)
- CRABP1 (cellular retinoic acid binding protein 1)
- MT1E (metallothionein 1E)
- CLU (clusterin)
- PAPSS2 (3'-phosphoadenosine 5'-phosphosulfate synthase 2)
- HBB (hemoglobin subunit beta)
- ICAM2 (intercellular adhesion molecule 2)
- TLR4 (toll like receptor 4)
- COL9A3 (collagen type IX alpha 3 chain)
- MGLL (monoglyceride lipase)
- GREM1 (gremlin 1, DAN family BMP antagonist)
- EPHA3 (EPH receptor A3)
- MT1F (metallothionein 1F)
- MAGEA3 (MAGE family member A3)
- ZFPM2 (zinc finger protein, FOG family member 2)
- FOXF1 (forkhead box F1)
- SRGN (serglycin)
- SMNDC1 (survival motor neuron domain containing 1)
- PPP1R16B (protein phosphatase 1 regulatory subunit 16B)
- MT2A (metallothionein 2A)
- CPE (carboxypeptidase E)
- TFRC (transferrin receptor)
- PRKACB (protein kinase cAMP-activated catalytic subunit beta)
- ATMIN (ATM interactor)
- MT1H (metallothionein 1H)
- COL8A2 (collagen type VIII alpha 2 chain)
- CRP (C-reactive protein)
- PEG10 (paternally expressed 10)
- DLK1 (delta like non-canonical Notch ligand 1)
- MGP (matrix Gla protein)
- RPN1 (ribophorin I)
- ADGRG6 (adhesion G protein-coupled receptor G6)
- DACT1 (dishevelled binding antagonist of beta catenin 1)
- ADD3 (adducin 3)
- CYBA (cytochrome b-245 alpha chain)
- SYNCRIP (synaptotagmin binding cytoplasmic RNA interacting protein)
- ODC1 (ornithine decarboxylase 1)
- SLC43A3 (solute carrier family 43 member 3)
- KRT8 (keratin 8)
- MAGEA6 (MAGE family member A6)
- GSTM3 (glutathione S-transferase mu 3)
- ID1 (inhibitor of DNA binding 1)
- PXDN (peroxidasin)
- KRT19 (keratin 19)
- SLC38A1 (solute carrier family 38 member 1)
- TOB1 (transducer of ERBB2, 1)
